Organism: Homo sapiens
Source: Enrichr library RNA-Seq Disease Gene and Drug Signatures from GEO
Set type: genes differentially expressed between conditions of a GEO RNA-seq study
Resource: http://www.ncbi.nlm.nih.gov/geo/

Up-regulated or higher (496):
GHITM, HSPA5, GCNT3, ARPC1B, SNRNP200, HSPA9, SNRPB, MAL2, SLC39A1, MRPL9, YARS1, TMPO, IGFBP4, PLEC, BZW1, HSPH1, FLNA, TPM3, PEG10, GLO1, TUBA1C, NQO1, SLC20A1, PSMA6, PUF60,
CDC50A, RAD23B, TARS1, RBM8A, IARS1, SLC7A1, TMSB10, PIP5K1A, WDR1, MYL12A, HMGB1, XPO1, ATF4, ACTR2, STC2, TCP1, OSMR, RANBP1, PRMT5, MET, EEF1A2, CCT4, SEMA3F, ERRFI1, ARPC2,
TMBIM6, JPT1, YBX3, S100A2, CHCHD2, AP2B1, LRRC59, EML4, STIP1, ACTR3, MIDN, PTBP3, FADS2, CERS2, ME1, SDC1, INAVA, MT-CYB, S100A11, PDIA3, ACTG1, HNRNPC, HSP90B1, CDKN1A, H3-3B,
ANP32E, ANKRD36C, VMP1, AKT1, HNRNPA3, ECT2, PSMB1, LDHA, HMGCS1, PLAT, PSMD13, KRT7, SPINT2, CAP1, YWHAB, PTGES, SHMT2, GALNT10, ENO1, FTL, CCT2, ITGA2, LAMC2, SPTBN1, EIF4A1,
MIF, SLC1A5, TUFT1, MT2A, EEF1B2, SFN, FADD, HNRNPD, EIF4H, LAMB1, CHD4, KRT19, HNRNPK, ITGA3, KPNA2, PXN, PKM, SQLE, ILF2, AGR2, LRRC8A, PSMC3, TM9SF3, RRBP1, VCP,
DBI, FADS1, PDIA6, OAT, HMGN2, DNAJA1, PSMC5, JUNB, MUC4, SEC61A1, AHR, DHX15, ARF3, SRP9, CANT1, NRP1, EIF5A, UBB, FUS, BCAP31, EFTUD2, PSMA2, KLF5, MUC5B, EPHA2,
KHSRP, MUC1, CFL2, TNRC18, MT-ATP6, EFR3A, EDEM1, CKB, TNFRSF12A, UBE2S, CAPZA1, NME1, RDH10, PSMB4, HMGA1, PA2G4, ADGRF1, CREB3L1, PSMD12, G6PD, MDH2, TPI1, LDHB, SEC23A, SDCBP,
RGS17, ATAD2, ELF3, GDF15, HNRNPU, SNRPN, S100A10, GRK2, LRATD2, CLDN4, LMNA, CDC42SE1, B2M, OAZ1, HIF1A, HECTD1, SACK1H, PRPF8, PPIA, EIF4G1, ATP2A2, TUBA1B, SNX6, MSMO1, LMNB2,
DUSP4, SPTB, SLC3A2, BSG, MCM7, BAZ1A, PSMA4, EIF1, TK1, RAB1B, PDE4DIP, COX7A2, CD55, TXN, STRAP, SLC16A3, CD46, PSMD2, U2AF2, CSNK1A1, GARS1, IER3, RHOC, HNRNPL, TRIM28,
MYOF, CALM2, EPRS1, S100A6, APP, TOP2A, XRCC6, ATP1A1, PAICS, DUSP6, DIAPH1, CLTC, SET, SRSF1, S100A14, HSPD1, MYO10, LDLR, AP1B1, YWHAZ, NDRG1, RPL35, PGAM1, PSMB5, SUB1,
CCT5, SEMA4B, PPIB, CALR, TUBB4B, LARP1, TNFRSF21, NUP210, KLHL5, MKI67, NSUN2, FLNC, PTPN11, SRSF3, CNN2, MAPK6, ATP9A, CAPN2, SYNCRIP, HMGCR, MT-ND5, PRORP, HSP90AB1, MT-ND4, SCD,
SREBF2, TJP2, HSPA4, MTATP6P1, AGO2, MARS1, RAC1, FDPS, ACTN1, RHOA, SAT1, RRM2, PRDX1, CSE1L, RTN4, DDX3X, NPM1, HNRNPF, YWHAE, ERO1A, SUPT16H, HNRNPA2B1, ARF1, NECTIN1, MTHFD2,
MCL1, CGN, IPO4, CIB1, HLA-A, LRP10, MT-ND2, KPNB1, HSP90AA1, CCT3, MT-ND3, FAM107B, TAGLN2, PPP2CA, SLCO4A1, S100P, GPI, PLAU, HDGF, RAN, DDIT4, NIBAN2, RPS2, DENND4B, CTSD,
PSAT1, S100A16, PSMD4, EMP1, KRT18, CD109, MPRIP, TSPAN13, MT-ND4L, ARF4, ATP5F1B, TFRC, SFPQ, LAD1, INTS3, ANXA2, YWHAG, CANX, DHCR7, HNRNPAB, DHX9, CYCS, RPSA, TXNRD1, ARHGDIA,
GCN1, BHLHE40, DDX21, ITGB5, CTBP2, HDAC1, CCND1, MTPN, ACLY, FTH1, TXNDC5, INSIG1, SMC4, EIF4G2, MT-CO3, PCBP1, AQP3, ITGB4, PHLDA1, RPN2, PTBP1, YWHAQ, CTNNB1, TNFRSF1A, UBC,
PPP1CB, PTMA, ACAT2, RDH11, EIF2S2, SREBF1, PDIA4, HNRNPM, ARHGDIB, H2AZ1, CCT7, ANLN, GSPT1, CYRIB, OGDH, MRFAP1, SF3B4, CTNNA1, MYL6, YBX1, LRP5, PLXNB2, PTGES3, EIF3B, S100A13,
VEGFA, SRP54, PRKDC, TSPAN3, MYO18A, PFN1, P4HB, TPM4, NAA50, FDFT1, DAD1, SCEL, CERS6, NUCKS1, PPFIA1, SLC2A1, EHBP1L1, CD63, CLIC1, ASPH, EIF2S1, DHCR24, PTP4A1, GLUL, ACSL3,
RPL8, ITGB1, SLC7A11, MT-CO2, TUBB, RPN1, SLC25A5, DCBLD2, TOP1, HNRNPA1, IGF2R, PPP1R14B, GALE, PCDH20, IQGAP1, CCT6A, VARS1, ACTN4, LPIN1, SLC7A5, GART, DDR1, ACTB, CEMIP2, PSMA7,
HYOU1, FASN, LAMA5, PPP6R1, HSPA8, CAPN1, ODC1, CCT8, JTB, OCIAD2, KRT8, TSPAN1, ETF1, PNP, NUCLEOLIN, MAPRE1, NCOR2, XRCC5, HNRNPR, PGK1, IDI1, CTTN, TRIP12, TALDO1, GANAB,
MCM4, CFL1, SZRD1, PPM1G, NPC2, ALDOA, SLC38A1, PSMC1, SERBP1, SQSTM1, DYNC1H1, NME2, ENSA, HPGD, NT5E, GNB1, STRN3, MYH9, SLC38A2, MROH6, EZR

Down-regulated or lower (497):
ABHD2, ABLIM1, AC010970, AC097374, ACAP3, ACSS1, ADCY9, ADD3, ADGRA3, ADGRV1, AFAP1, AFAP1L2, AHSA2P, AKAP1, AKAP9, AKR1A1, AL513122, ALAD, ALCAM, ALDH3B1, ANK3, ANKRD10, ANO9, AP000769, AP1G2,
ARAP1, ARFGEF1, ARGLU1, ARHGAP26, ARHGEF19, ARNT, ASAH1, ASRGL1, ASS1, ATF6B, ATF7IP, ATG16L2, ATOSA, ATP2A3, ATP5MC2, ATP7B, ATP8A1, B4GALT1, BAHCC1, BCAM, BCL2L11, BLCAP, BMF, BRD8, C2CD5,
C5orf24, CABLES1, CALCOCO1, CCDC14, CCDC6, CCNL1, CCNL2, CD164, CD24, CD47, CD9, CD99L2, CDC42BPG, CDH6, CDK5RAP3, CEACAM5, CEACAM6, CELSR1, CERK, CERS4, CFLAR, CGGBP1, CHD6, CHMP1B, CHMP3,
CHRNA9, CIRBP, CLK1, CLK3, CMBL, COL4A3, COL4A4, CORO2A, CPD, CRACR2B, CREG1, CRTC1, CSNK1D, CTSS, CUTA, CUX1, CXXC5, CYB561, CYP1A1, DCAF11, DDX17, DDX5, DGCR2, DHX40, DNAJC10,
DSC2, DSP, DSTN, DTX4, EAPP, ECE1, ECI1, EDC3, EEF1G, EEF2, EFNA1, EFNB2, EGLN2, EHF, EIF3E, EIF3F, EIF3H, EIF3L, EIF3M, EIF4A2, EIF4B, ELF1, ELFN2, EMP2, EPB41L4B,
EPS8L2, ERBB2, ERBB3, ERGIC3, ETNK1, FAM13B, FAM231D, FARP1, FBXL17, FBXO32, FBXO34, FLNB, FLOT1, FMO5, FN1, FOXA1, FOXN3, FOXO3, FRAS1, FZD1, GAA, GATAD1, GCLC, GCNT1, GFRA3,
GIGYF1, GLCCI1, GNAS, GNS, GOLGA8B, GOLGB1, GOLPH3L, GPC4, GPD1L, GPRC5A, GRAMD1A, GRHL1, GSE1, GSN, GSTP1, GTF2I, GTF2IP4, H3-3A, HADHA, HADHB, HAUS4, HBP1, HEXD, HMGB3, HMGN3,
HNRNPH1, HP1BP3, HYCC1, IDH1, IGBP1, IGF1R, IGSF3, INPP4B, ITM2B, KHNYN, KIAA0319L, KLHDC2, KLHL24, KREMEN1, KRT4, LAMB2, LANCL1, LBH, LENG8, LETMD1, LFNG, LGALS3, LITAF, LPCAT1, LRATD1,
LRIG1, LRP11, LRRC75A, LUC7L3, MAGI3, MANBA, MAPK8IP3, MAZ, MBIP, MBTD1, MBTPS1, MED13L, MINDY1, MLLT6, MOB3B, MRPS21, MRPS25, MSI2, MT-CO1, MT-ND1, MTRNR2L1, MTRNR2L10, MTRNR2L11, MTRNR2L12, MTRNR2L4,
MTRNR2L6, MTRNR2L8, MTURN, MUC16, MUC20, MXD4, MYC, MYH14, MYO15B, MYO5B, MYO5C, MYO6, N4BP2L2, NACA, NADSYN1, NAP1L1, NAV2, NBEAL2, NBPF12, NBPF14, NBPF15, NBPF9, NBR1, NCOA4, NDST1,
NEBL, NET1, NISCH, NKX2-1, NNT, NOA1, NOP53, NOTCH2, NPNT, NPTX1, NR2F2, NRBP2, NSUN5P1, NUDT3, NUMA1, NYNRIN, OBSL1, OCLN, OGA, OGT, OS9, OXCT1, PABPC1, PACS1, PACS2,
PALM2AKAP2, PAQR4, PARP14, PAX9, PBX3, PBXIP1, PCBP2, PCMTD1, PCMTD2, PCP4L1, PCTP, PCYOX1, PDLIM1, PDXK, PERP, PFDN5, PGM3, PGS1, PHF10, PIK3R3, PITPNM2, PLCE1, PLEKHA1, PLEKHA5, PLEKHA7,
PLXNA2, PLXNB1, PNISR, PNN, POLR1D, PPP1R3B, PPT1, PRKAB2, PRKCD, PRKCZ, PRKD1, PRSS23, PRUNE1, PSAP, PSME1, PTK7, PTMS, PTPRF, PTPRZ1, PUM2, PXDC1, QARS, RAB15, RAB4A, RACK1,
RALGDS, RBM39, RBM47, RBM5, RBMX, RCBTB1, REV3L, RNF130, RNF144B, RP11-572P18, RP11-777B9, RPL10, RPL10A, RPL11, RPL12, RPL13, RPL13A, RPL14, RPL15, RPL18, RPL18A, RPL19, RPL22, RPL23AP42, RPL24,
RPL26, RPL27A, RPL28, RPL29, RPL3, RPL30, RPL31, RPL32, RPL34, RPL35A, RPL36, RPL36A, RPL37, RPL38, RPL39, RPL4, RPL41, RPL5, RPL7, RPL7A, RPL9, RPL9P8, RPLP0, RPLP1, RPS11,
RPS12, RPS13, RPS14, RPS15A, RPS17, RPS18, RPS20, RPS23, RPS24, RPS25, RPS27, RPS29, RPS3, RPS3A, RPS4X, RPS5, RPS6, RPS8, RSRP1, RSU1, RTL10, RTN3, RUNX1, SAP30L, SCAMP1,
SCARB2, SCIN, SCNN1A, SELENBP1, SERP1, SESN3, SETDB1, SFT2D2, SFTA3, SGSM2, SH2B1, SH3BGRL2, SH3GLB2, SH3YL1, SHANK2, SIPA1L3, SIX1, SKAP2, SLC12A6, SLC2A12, SLC35A3, SLC35D2, SLC35E2B, SLC44A2, SLC60A1,
SMIM14, SNHG32, SNTB1, SNX9, SORL1, SOX2, SOX21, SOX4, SPOCK3, SPPL2B, SPRING1, SPTLC2, SRRM2, SRSF11, SRSF5, SRSF6, ST13, STAT2, STMN1, STXBP6, SULF1, SYNE2, TACSTD2, TBC1D16, TCF3,
TFDP2, TIA1, TM9SF2, TMEM106B, TMEM150C, TMEM59, TMEM94, TMSB4X, TNFRSF19, TOMM20, TOMM7, TP53I11, TP53INP1, TRAK1, TRIM2, TRIM25, TRIM56, TSC2, TSPAN12, TSPYL4, TTC17, TTC3, TXNIP, UBL3, UBXN1,
ULK1, UNC13B, UTRN, VPS13A, VSIG10, WASH5P, WSB1, YPEL2, YPEL3, YPEL5, ZBTB4, ZC3H7A, ZDHHC16, ZFTRAF1, ZKSCAN1, ZNF117, ZNF251, ZNF33B, ZNF486, ZNF609, ZNF638, ZSWIM5

Gene list: Crizotinib H3122 48hr-300nM GSE64741
Study: GSE64741
